ML264_NCI-H23
Homo sapiens, Harmonizome dataset Tahoe Therapeutics Tahoe 100M Perturbation Atlas

ML264 perturbation in NCI-H23 cell line (Tahoe Therapeutics)

Set type: drug perturbation
Association: gene-drug perturbation associations by differential expression of gene following drug perturbation
Measurement: gene expression by RNA-seq

Increased expression (100):
AKAP12, HSP90AB1, HNRNPA2B1, EEF1A1, MCL1, EEF2, PABPC1, INTS6, HSP90B1, GOLGB1, TPM3, HNRNPA1, GFPT1, HERC4, PCBP2, DNAJA1, BRD2, COPA, TFPI2, HIVEP2, RAB7A, KRT18, CANX, HSPA8, HOMER1,
ELL2, PPP6R3, HSPA5, SFPQ, APLP2, TPT1, JMJD1C, ERO1A, ARIH1, NFAT5, DNAJC5, CRY1, AEBP2, BNIP3L, YBX3, WNT2B, EIF4B, SCD, ZCCHC7, MYH9, FOS, PPP1R15A, SEC31A, EIF1, MDGA2,
RAB1A, HSPA9, DDIT3, CALR, ATF6, CSNK1A1, RPS8, NUFIP2, SPTAN1, NPM1, DDX3X, LRRC23, HNRNPU, MORF4L2, YBX1, P4HA1, HUWE1, TRA2A, TLN1, AKAP9, ENO1, NAP1L1, YWHAE, SND1, CLTC,
NABP1, TM4SF1, ASH1L, CALU, TPM2, MAGEA4, DST, FBXO11, PYGL, JUN, SERBP1, GOLT1B, CAMTA1, EIF4G2, EEF1G, TTC3, DCAF8, SPAG9, RPL37A, ZSWIM6, KPNA4, FOSB, ITGB1, AGAP1, VPS13B

Decreased expression (100):
TMSB10, GRAMD1B, NCOA7, THSD4, BASP1, TANC2, STAT1, DENND5B, PHLDB2, PARP14, TXNRD1, OSMR, POTEF, EML4, IFI6, PFN1, ZMYND8, CDK17, TRIO, PDE10A, LATS2, EGR1, PTPN12, RNF213, SBF2,
PNPT1, SEMA3C, RYR3, CCT4, VIM, ANKRD28, HMGA2, SRGAP1, ADGRG6, IGF1R, RASSF8, GNAS, IGF2, RICTOR, CCND1, RAD51B, NCOR1, TLK1, PTMA, IMMP2L, SENP6, CBX3, MAP3K14, ANKRD12, TMEM165,
RIMS2, PHIP, HLA-B, ARID2, H1-0, KCNQ5, ITSN1, CLDN1, NUCKS1, LUC7L3, ZFR, PDE4D, RNF145, RPS24, MYL12B, TAPBP, MMP12, RBM25, PLSCR1, HELZ2, SLC2A3, NHS, CAPZA1, R3HDM1, THOC2,
PTK2, SLC25A36, EGFR, IFIH1, TPM4, BSG, MTHFD1L, DCUN1D4, NUP155, PPP2R5E, SLC25A37, HMGA1, KLHL5, PLEKHA5, NPEPPS, RFX7, PMP22, TBC1D5, SRPK2, RPL34, PRRC2C, TUBB, CACNA2D1, NEMF, GATAD2B
